CPC014 HCC515 6H-p0030-10.0
Homo sapiens, Enrichr library LINCS L1000 Chem Pert

Set type: genes differentially expressed after treatment with a drug or compound
Resource: https://clue.io/

Up-regulated or higher (46):
- ALDH3A2 (aldehyde dehydrogenase 3 family member A2)
- APOE (apolipoprotein E)
- ARHGEF6 (Rac/Cdc42 guanine nucleotide exchange factor 6)
- ATG4B (autophagy related 4B cysteine peptidase)
- ATP8B2 (ATPase phospholipid transporting 8B2)
- AURKA (aurora kinase A)
- BSPRY (B-box and SPRY domain containing)
- C5 (complement C5)
- CBLB (Cbl proto-oncogene B)
- CDC42 (cell division cycle 42)
- CENPC (centromere protein C)
- CORO1A (coronin 1A)
- CR2 (complement C3d receptor 2)
- DICER1 (dicer 1, ribonuclease III)
- DLD (dihydrolipoamide dehydrogenase)
- DMP1 (dentin matrix acidic phosphoprotein 1)
- DVL1 (dishevelled segment polarity protein 1)
- EIF3G (eukaryotic translation initiation factor 3 subunit G)
- EML3 (EMAP like 3)
- FAM120A (family with sequence similarity 120 member A)
- FKBP4 (FKBP prolyl isomerase 4)
- FNBP1 (formin binding protein 1)
- GMFB (glia maturation factor beta)
- HSP90B1 (heat shock protein 90 beta family member 1)
- HSPH1 (heat shock protein family H (Hsp110) member 1)
- IGHM (immunoglobulin heavy constant mu)
- INHBE (inhibin subunit beta E)
- ISOC1 (isochorismatase domain containing 1)
- ITGA4 (integrin subunit alpha 4)
- ITGB3BP (integrin subunit beta 3 binding protein)
- KCNQ2 (potassium voltage-gated channel subfamily Q member 2)
- LOC145678
- MDN1 (midasin AAA ATPase 1)
- MELK (maternal embryonic leucine zipper kinase)
- NREP (neuronal regeneration related protein)
- PHGDH (phosphoglycerate dehydrogenase)
- POLG2 (DNA polymerase gamma 2, accessory subunit)
- PREPL (prolyl endopeptidase like)
- SMYD3 (SET and MYND domain containing 3)
- STIMATE (STIM activating enhancer)
- TAPBPL (TAP binding protein like)
- TAX1BP1 (Tax1 binding protein 1)
- TP53BP2 (tumor protein p53 binding protein 2)
- UBE3B (ubiquitin protein ligase E3B)
- ZBTB35 (zinc finger and BTB domain containing 35)
- ZNF586 (zinc finger protein 586)

Down-regulated or lower (47):
- CGA (glycoprotein hormones, alpha polypeptide)
- CUL9 (cullin 9)
- FDFT1 (farnesyl-diphosphate farnesyltransferase 1)
- ADCY2 (adenylate cyclase 2)
- ATF4 (activating transcription factor 4)
- CLCN4 (Cl-/H+ antiporter 4)
- AHNAK (AHNAK nucleoprotein)
- BCR (BCR activator of RhoGEF and GTPase)
- CMAS (cytidine monophosphate N-acetylneuraminic acid synthetase)
- BAHCC1 (BAH domain and coiled-coil containing 1)
- DIMT1 (DIM1 rRNA methyltransferase and ribosome maturation factor)
- KDM6A (lysine demethylase 6A)
- DRD1 (dopamine receptor D1)
- ARHGAP28 (Rho GTPase activating protein 28)
- TERF2IP (TERF2 interacting protein)
- MFNG (MFNG O-fucosylpeptide 3-beta-N-acetylglucosaminyltransferase)
- C2orf68 (chromosome 2 open reading frame 68)
- CACTIN (cactin, spliceosome C complex subunit)
- ARHGAP35 (Rho GTPase activating protein 35)
- TMEM230 (transmembrane protein 230)
- DSP (desmoplakin)
- KIF22 (kinesin family member 22)
- CTRL (chymotrypsin like)
- TMEM97 (transmembrane protein 97)
- ABCC6 (ATP binding cassette subfamily C member 6)
- USP7 (ubiquitin specific peptidase 7)
- DCAF11 (DDB1 and CUL4 associated factor 11)
- FPGS (folylpolyglutamate synthase)
- FLJ42627 (uncharacterized LOC645644)
- NR3C1 (nuclear receptor subfamily 3 group C member 1)
- ELK4 (ETS transcription factor ELK4)
- CALU (calumenin)
- HOXA11 (homeobox A11)
- BTF3P11 (basic transcription factor 3 pseudogene 11)
- AMDHD2 (amidohydrolase domain containing 2)
- DICER1 (dicer 1, ribonuclease III)
- RAC2 (Rac family small GTPase 2)
- EPB41L1 (erythrocyte membrane protein band 4.1 like 1)
- CLCNKB (chloride voltage-gated channel Kb)
- CLINT1 (clathrin interactor 1)
- EHMT1 (euchromatic histone lysine methyltransferase 1)
- DCAF6 (DDB1 and CUL4 associated factor 6)
- C2orf72 (chromosome 2 open reading frame 72)
- EIF5B (eukaryotic translation initiation factor 5B)
- ADSL (adenylosuccinate lyase)
- PRPF18 (pre-mRNA processing factor 18)
- ADAR (adenosine deaminase RNA specific)
